# Mecamylamine-Hcl

Organism: Homo sapiens
Source: Enrichr library LINCS L1000 Chem Pert Consensus Sigs
Set type: genes differentially expressed after treatment with a drug or compound
Resource: https://maayanlab.cloud/sigcom-lincs/#/Download

Up-regulated or higher (248):
UAP1, PCSK1N, LSM1, RETREG1, ARPP21, EXOSC4, DIPK1A, LXN, PLA2G2A, ELANE, RCAN2, STK10, CPM, PCP4, ZYX, TMT1A, MBP, CREB1, HERPUD1, SLC19A2, PTHLH, IFITM2, DEPTOR, DDN, FBN2,
GTPBP8, KRT14, MMP9, MT1M, ADA2, SDC4, CKB, TAF1D, GSTZ1, RBFOX1, FKBP11, CD55, ATP5PB, EGR1, RAP1B, PRTN3, NAP1L1, SDC2, DDX3Y, PIGN, TNNT1, GNA11, SLC33A1, EFNA1, MB,
HGF, GOLM1, PDCD4, SLC22A4, NPTX1, FOXG1, RSRP1, EIF4E2, ZNF467, OGG1, DCAF6, NFE2, CALB1, CHGA, PTGDS, STXBP6, COPS5, MAN2B1, SGPP1, IL1R2, AGL, FUT1, CKAP4, RCN1, LEMD3,
STUB1, ITM2C, ARHGEF2, CSGALNACT1, MYRF, RGCC, DNAJB6, ATP6V1B1, EFHC1, S100A10, FAM13A, SPINK1, DMXL2, ARMCX3, LIMA1, RAP1GAP2, IL27RA, TMEM260, P2RY14, CYB561, TENT4A, TM2D3, OAT, EFHD1, SNAP25,
VAPB, CPT1A, SCNN1A, RPL36AL, CLEC3B, PLA2G15, SEC62, FGF9, GCA, PLCB1, KHDRBS3, PLSCR3, SST, PDIA5, RIPK2, ACAA1, KCTD12, KRT81, DENND1B, RCAN1, TFEC, CTSZ, E2F2, DNAJC12, FKBP1A,
ATG101, RAP2C, CCNG2, LAMA2, CEACAM7, EIF5B, SORL1, ADAM9, ADD3, IFITM1, ODC1, GPM6B, DGKZ, GNAQ, BTBD3, DDHD2, CYTIP, EBP, ALOX15B, CRBN, GCG, UBQLN2, SH3BGRL3, CD99, MARCKS,
RBM3, GLIPR1, SELENBP1, TSPAN7, GRB14, PRKACB, TRMT13, CRYM, APMAP, HIGD1A, ECI2, ARFGEF1, WDR7, AGTPBP1, PLAGL1, CDK17, SRD5A1, FAR2, EIF1AY, CASK, AZGP1, KLF1, DMXL1, MPO, CYCS,
ZNF432, TPPP3, TSPAN13, HDAC9, LTB, MEOX2, CDA, SQLE, RRS1, PCSK1, MTF2, MTERF3, NNMT, NOS3, CA12, TNNC1, FGF13, KLHL41, CPA3, MMP10, AMPD2, ANPEP, NDUFS2, TCL1A, SLC2A5,
GUK1, SLC26A2, GGCT, CEP57, PBX1, TCIM, CYFIP2, FBXO3, ANXA1, PDHX, CHIC2, AOX1, REEP1, GAS7, ARHGAP29, KDM5D, TACSTD2, ARHGEF3, IMPA2, HSP90B1, ACVR1B, SUB1, KCNG1, TBP, TEK,
RPS4Y1, ANO3, TARBP1, MID1IP1, PTDSS1, ACKR1, VAMP8, SLC4A1, LRRFIP1, ZNF586, MFAP5, PRSS21, CASP7, CTSC, EPN2, BAALC, TARP, NELL2, IMPDH1, ADAMTS1, PDZD2, CRK, RABGGTB

Down-regulated or lower (246):
ACAT2, ADAP1, ADCY1, ADIRF, AHSG, AKR1B1, AKR1C1, AKR1C2, ALDH3A1, AMDHD2, ANKRD10, ANKRD6, ANXA6, APBB2, APOA2, APOB, APOC2, AREG, ARHGAP32, ARHGDIB, ATP10B, ATP6V1D, BCL2A1, BCL7B, BDNF,
BEX1, BEX3, BHLHE41, BIK, BLNK, CAPG, CARHSP1, CBLB, CCN3, CCNB1, CD9, CDC20, CDH2, CDK11A, CDK18, CDKN2A, CEACAM5, CES1, CHI3L2, CHMP6, CLCN7, COL10A1, COL11A1, COL1A1, COL1A2,
COL5A2, COL6A3, COLEC12, CRISP3, CSK, CSNK1A1, CX3CR1, CXCL10, CYBRD1, CYP4B1, DCT, DFFB, DLG5, DNAAF5, DNAJA3, DNAJC3, DPYSL3, EIF5A, ENO2, ENPP1, EPHB2, EREG, EXT1, FERMT1, FLNB,
FMO2, FOS, G0S2, GLUL, GOLGA8A, GPC3, GPX3, GTF2I, GTF2IRD1, GUCY1B1, HACD3, HAS2, HERC5, HGS, HK1, HLA-DMA, HLA-DMB, HLA-DOB, HLA-DQA1, HLA-DQB1, HOXA10, HS3ST1, HSD17B11, HSD17B7, HSPA14,
HTATIP2, IDE, IER5, IFRD2, IPO13, IRS2, IRX5, ITGB5, ITIH3, KCNK12, KLHL21, KRT13, KRT15, LAPTM5, LAT2, LDHB, LIN28A, LOX, LRRC17, LTBP1, LTBP3, LY86, LYPD3, MAB21L2, MAF,
MAOB, MAP7, MAPK13, MAPK6, MCCC2, MEIS2, MET, MICALL1, MMRN1, MOCOS, MSLN, MSRB2, MYH11, NAV2, NDN, NELFE, NMB, NPEPL1, NPIPB3, NQO1, NR3C1, NSG1, NTRK2, NTS, OASL,
OPHN1, OXTR, PALB2, PARD3, PBX3, PCCA, PCYT2, PDGFA, PER3, PERP, PF4, PFKL, PFKP, PIK3C2B, PIM1, PLA1A, PLA2G4C, PLEKHM1, PLS1, PLXNA1, PMEL, PNMA2, POR, POSTN, PPL,
PRELP, RAB25, RAB38, RAC2, RALA, RBKS, RBP1, RGS5, RHEB, RIPK4, RNF128, RNF43, RPA3, RRAGD, SALL1, SCPEP1, SCUBE2, SERPINA1, SERPINB3, SERPINB4, SERPINE2, SFRP4, SH3GLB2, SLAMF1, SLC16A6,
SLC19A1, SLC23A2, SLC24A3, SLC39A14, SLC5A6, SLC7A11, SLCO4A1, STAP2, STC1, STIMATE, SUMO4, SUPV3L1, SYNJ2, TAGLN, TBC1D4, TCF7, TDRD7, TECR, TFEB, TFPI2, TGFB1I1, THAP11, TIMP3, TM7SF2, TMEM50B,
TNC, TNFRSF10B, TNFRSF11B, TNFSF4, TNS3, TRIM29, TRIP6, TRMT2B, TULP4, TYRP1, UCHL1, UGCG, VAMP1, VAMP3, VCAM1, VPS26A, VWF, WASL, YME1L1, ZC3H13, ZNF318
